Organism: Homo sapiens
Source: Enrichr library Old CMAP
Set type: genes differentially expressed after treatment with a drug or compound
Resource: http://www.broadinstitute.org/cmap/

Up-regulated or higher (100):
A2M ARHGEF17 ARMCX2 ARVCF BMP1 CBARP CEACAM5 CEP162 CFAP69 CHKB CHRNA2 CLEC3B CNN1 COPZ2 DBN1 DDX52 DEAF1 DMP1 DNAJB5 EVI5 EXPH5 FCN2 GALNT3 GFER GJA4
GLI2 GPC3 GRM1 HIP1 HOXA10 HOXA4 IGHG1 IL20RA JHY KCTD7 LOC100286937 LRRC14 MID1 MTAP MTCL2 MYL4 NALF1 NFATC1 NOP16 NR2F1 NUDT7 NXPH4 OBSCN PAK4 PDE1C
PDE4DIP PDLIM5 PER3 PIDD1 PITPNM1 PLEKHM2 PLK3 PLPPR2 PON3 PRB3 PRB4 PRDX2 PRX RAPSN RASAL2 RND2 RPL10L RPL18 RPL23 S100A7 S100A8 SAPCD1 SCAND2P SEMA4G SIRT5
SLC11A1 SLC12A8 SLC16A5 SLC39A9 SMARCD3 SOX9 SPAG8 SRSF7 SSPN STAB2 STARD8 TAX1BP1 TGM2 THBS4 TJP3 TMC6 TPMT TRMT9B UBE3A UTRN VIPR1 VPS13B WDR1 ZNF287 ZNF862

Down-regulated or lower (100):
- FAM120C (family with sequence similarity 120 member C)
- CHST7 (carbohydrate sulfotransferase 7)
- ZNF532 (zinc finger protein 532)
- RNF39 (ring finger protein 39)
- SMR3A (submaxillary gland androgen regulated protein 3A)
- HLA-DMA (major histocompatibility complex, class II, DM alpha)
- PCOTH (prostate and testis expressed opposite C1QTNF9B and MIPEP)
- KLF7 (KLF transcription factor 7)
- PIM2 (Pim-2 proto-oncogene, serine/threonine kinase)
- ZNF654 (zinc finger protein 654)
- IFI27 (interferon alpha inducible protein 27)
- IFT70A (intraflagellar transport 70A)
- RAC3 (Rac family small GTPase 3)
- LRP2 (LDL receptor related protein 2)
- STIMATE (STIM activating enhancer)
- MARCHF8
- TRAPPC14 (trafficking protein particle complex subunit 14)
- HSD17B1 (hydroxysteroid 17-beta dehydrogenase 1)
- UBQLN4 (ubiquilin 4)
- TRDMT1 (tRNA aspartic acid methyltransferase 1)
- ZNF701 (zinc finger protein 701)
- LRCH1 (leucine rich repeats and calponin homology domain containing 1)
- PCDHGB5 (protocadherin gamma subfamily B, 5)
- CCDC134 (coiled-coil domain containing 134)
- ATP10D (ATPase phospholipid transporting 10D (putative))
- TGFBRAP1 (transforming growth factor beta receptor associated protein 1)
- KDM5C (lysine demethylase 5C)
- C19orf73 (chromosome 19 open reading frame 73)
- OPA3 (outer mitochondrial membrane lipid metabolism regulator OPA3)
- RHBG (Rh family B glycoprotein)
- GSTM2 (glutathione S-transferase mu 2)
- NME5 (NME/NM23 family member 5)
- NCALD (neurocalcin delta)
- POLL (DNA polymerase lambda)
- ADM (adrenomedullin)
- KIF13B (kinesin family member 13B)
- FBXO22 (F-box protein 22)
- SULT1B1 (sulfotransferase family 1B member 1)
- PLXNA3 (plexin A3)
- CRY2 (cryptochrome circadian regulator 2)
- GAMT (guanidinoacetate N-methyltransferase)
- TMEM53 (transmembrane protein 53)
- METTL16 (methyltransferase 16, RNA N6-adenosine)
- RHBDF2 (rhomboid 5 homolog 2)
- MAP3K2 (mitogen-activated protein kinase kinase kinase 2)
- TNS2 (tensin 2)
- SPTLC3 (serine palmitoyltransferase long chain base subunit 3)
- GATA4 (GATA binding protein 4)
- AAR2 (AAR2 splicing factor)
- TUBA3C (tubulin alpha 3c)
- DAGLA (diacylglycerol lipase alpha)
- SIX1 (SIX homeobox 1)
- ELAVL3 (ELAV like RNA binding protein 3)
- DCAF13 (DDB1 and CUL4 associated factor 13)
- TSPAN5 (tetraspanin 5)
- PDE12 (phosphodiesterase 12)
- BAHCC1 (BAH domain and coiled-coil containing 1)
- CBL (Cbl proto-oncogene)
- TOP6BL (TOP6B like initiator of meiotic double strand breaks)
- KLF2 (KLF transcription factor 2)
- DCAF16 (DDB1 and CUL4 associated factor 16)
- ZNF480 (zinc finger protein 480)
- DUSP2 (dual specificity phosphatase 2)
- RASAL1 (RAS protein activator like 1)
- STMN3 (stathmin 3)
- SMARCAL1 (SNF2 related chromatin remodeling annealing helicase 1)
- ADGRG2 (adhesion G protein-coupled receptor G2)
- RGS2 (regulator of G protein signaling 2)
- TTC23 (tetratricopeptide repeat domain 23)
- TCP10L3 (t-complex 10 like 3 (pseudogene))
- RLN1 (relaxin 1)
- VN1R1 (vomeronasal 1 receptor 1)
- HS1BP3 (HCLS1 binding protein 3)
- MFGE8 (milk fat globule EGF and factor V/VIII domain containing)
- KLK5 (kallikrein related peptidase 5)
- PLA2G4C (phospholipase A2 group IVC)
- NPIPB15 (nuclear pore complex interacting protein family member B15)
- STIM1 (stromal interaction molecule 1)
- DRAP1 (DR1 associated protein 1)
- MRPL41 (mitochondrial ribosomal protein L41)
- KCNMB3 (potassium calcium-activated channel subfamily M regulatory beta subunit 3)
- RPL13P5 (ribosomal protein L13 pseudogene 5)
- ENTPD7 (ectonucleoside triphosphate diphosphohydrolase 7)
- H4C3 (H4 clustered histone 3)
- VEZT (vezatin, adherens junctions transmembrane protein)
- CHM (CHM Rab escort protein)
- BGLAP (bone gamma-carboxyglutamate protein)
- H2AC14 (H2A clustered histone 14)
- TUBA4B (tubulin alpha 4b)
- WARS2 (tryptophanyl tRNA synthetase 2, mitochondrial)
- TTLL1 (TTL family tubulin polyglutamylase complex subunit L1)
- OSGIN1 (oxidative stress induced growth inhibitor 1)
- NHEJ1 (non-homologous end joining factor 1)
- IFI6 (interferon alpha inducible protein 6)
- SDC3 (syndecan 3)
- HDAC7 (histone deacetylase 7)
- LGALS4 (galectin 4)
- RCAN3 (regulator of calcineurin 3)
- PAQR6 (progestin and adipoQ receptor family member 6)
- PRF1 (perforin 1)

Gene set: chlortalidone-6800
